# BRD-K77787814

Organism: Homo sapiens
Source: Harmonizome dataset LINCS L1000 CMAP Chemical Perturbation Consensus Signatures
Set type: small molecule perturbation
Association: gene-small molecule associations by differential expression of gene following small molecule perturbation
Measurement: gene expression by L1000 assay

Increased expression (218):
SLC6A2, CLCC1, GHR, DACT1, TBCCD1, SRD5A3, ETAA1, APOOL, CEP152, PPP1R12A, YIPF4, RBM12B, DHX15, USP53, VPS4B, TBCC, BCL10, URGCP, RDH14, PKN2, STK38, KIFBP, PDZRN3, NHLRC2, DNAJB14,
RNF34, ZNF768, ADAM12, SGCD, TMEM39A, CMKLR2, FBXW11, PLAGL1, ZBTB11, CPT2, BLZF1, CEL, RBM22, EIF4G2, SRSF5, TTR, GOSR1, TAF2, FABP4, RDH11, COIL, AMMECR1, BICD1, SLC4A1AP, RECK,
MYLK3, TRIT1, PDGFRA, C6orf62, PKNOX1, NR2C1, CEP192, RBM15, YTHDF3, AFG2B, RANBP6, OLFML1, ACSL1, CPEB3, GFOD1, CEP170, SLC10A3, COX7A1, UQCRB, ZBED5, TIA1, XPO1, TAS2R10, BBS10, TBX2,
KBTBD2, TMED2, WNT5A, SEC22A, LRP6, IP6K2, CASP3, PTGFR, TRA2B, SOCS5, SEC24A, PRKD1, PCGF3, FBXO21, INSM1, SRSF11, YTHDF2, KCNH6, REST, VGLL3, BUB3, WDR7, NUP54, ASTE1, EIF4A2,
HNRNPH2, HSD11B1, CHD9, HMGCS2, FAF2, KCTD9, CSRP3, LUC7L3, NPR3, VPS8, TNFSF4, IST1, DMXL1, B4GALT4, CUZD1, USP33, CLEC1B, UGT2B4, CYTH1, EMC2, SPAST, DPT, SEC24C, SERPINA6, MSH6,
SMG1, CLSPN, CYP2C8, GAS1, NUP42, GAS2, SUPT7L, GCKR, SLC38A4, TDG, TMPO, SHOC2, PLA2G12A, LAPTM4A, PPP3CC, INTS8, UPF3B, SCN11A, LEMD3, ZNF587, KLHL20, COPB1, RCOR1, KNG1, MYL2,
LDHAL6B, FBLN2, TBK1, VDAC2, DHX29, OLR1, CRP, SNX29P2, CPB2, MAML1, TTI2, MED23, UBE2W, STXBP3, COL10A1, BRD8, CDC5L, RSRP1, GARRE1, ZNF443, L2HGDH, VGLL4, HMG20A, VPS13B, PRDM10,
TXLNA, SYNPO2L, ESM1, PRG4, AKIRIN1, TMEM165, VPREB1, ENPP2, PLA2G1B, CDH13, PNPLA3, ANPEP, UBE3A, PTGIS, GINS3, RAB11FIP2, CHTOP, MCUR1, AFM, TAF11, MOB1A, ZMYM1, MYH7, MMP2, KLC1,
HSD17B3, DPY19L4, CNOT4, ALB, CYP4A11, LIN7C, CTAG2, ZNF84, TRPS1, AIRIM, VBP1, AMELX, PEX12, KDM4D, GREM2, PAIP1, PAX9, SACM1L

Decreased expression (187):
ST3GAL5, DCLK1, PAX8, NCR3, BIN2, ANXA1, IFT88, TNIK, CD37, CORO1A, CD3G, LIMD2, TSPOAP1, IDE, CORO7, DDR1, KBTBD11, TCIRG1, ALDH3B1, ARHGDIB, RELB, CTSH, SAP18, NOL6, GFAP,
CD28, TRIM17, PSTPIP1, LCP2, FCGBP, PHYHIP, EML4, CYBA, GPR162, RAB3D, ANXA2, N4BP2L1, GPSM3, ALK, PRSS23, MVB12B, STOML2, NFKB2, CPVL, DECR2, CYP11B2, AKT2, KLRB1, GIP, DHRS12,
RAC2, KIR3DL3, SIT1, ZNF384, GPR52, GGTLC2, CPAP, S100A10, RPRM, GABRB2, PI15, EML3, NEDD8, ADAM20, CD40LG, RPS6KB1, HS1BP3, DNM1, GTF2F2, NRSN2, HYDIN, SERHL2, NMB, HACD3, MAP3K19,
DENND1C, NQO2, ADGRE5, SV2A, SNU13, SLC11A2, HEY1, LINC01260, FAR2, OMG, REEP2, ALDH1A1, PLIN2, KCNA3, FLI1, MLST8, CD5, LMO3, MLLT11, PARD3, GNB1L, CLCF1, ITGA3, TRAPPC9, SLC1A6,
HDC, CASP1, IGF2BP1, MYOG, ARRB1, PRODH, ACP6, APOC1, EZR, B3GAT3, TFPI2, DPAGT1, S100A11, RHOF, IGFALS, SPRR1B, OPHN1, SALL2, LPXN, EPHA4, MAP3K1, KLRG1, MIPEP, EVI2A, SMU1,
NOLC1, AKR1B1, UCHL1, AKAP13, CAPG, MNX1, LINC01963, IL4R, CTNNBIP1, SYNGR3, WDR74, PLAAT4, PDX1, ACSBG1, SOS1, TMEM94, VILL, JAK3, RFC3, AKR1B10, LCT, CLTA, MELK, CD44, PTPRT,
SLC14A2, FUT8, HRH3, C2CD2, GSTM1, C11orf21, BECN1, DCAKD, SHARPIN, BMP7, RAPGEF1, ARHGAP26, ZNF93, RXRA, TXN2, PTPRK, PDE4D, PER1, PMS2P5, APH1A, ARHGEF17, DNAJC11, TCTN2, ANGPTL7, RPS28,
SYT2, CRYL1, FBN2, RPS11, FJX1, ANXA2P2, POLR3C, GSTM2, SLC2A9, PBXIP1, PECR, TSC22D4
